CPC006 HCC15 6H-BRD-K92317137-10.0
Homo sapiens, Enrichr library LINCS L1000 Chem Pert

Set type: genes differentially expressed after treatment with a drug or compound
Resource: https://clue.io/

Up-regulated or higher (135):
- FTSJ3 (FtsJ RNA 2'-O-methyltransferase 3)
- CEP68 (centrosomal protein 68)
- KXD1 (KxDL motif containing 1)
- DSG2 (desmoglein 2)
- OGFOD3 (2-oxoglutarate and iron dependent oxygenase domain containing 3)
- GYS1 (glycogen synthase 1)
- NOP16 (NOP16 nucleolar protein)
- HNF4G (hepatocyte nuclear factor 4 gamma)
- MNAT1 (MNAT1 component of CDK activating kinase)
- PHGDH (phosphoglycerate dehydrogenase)
- C5 (complement C5)
- ZNF586 (zinc finger protein 586)
- ENPP1 (ectonucleotide pyrophosphatase/phosphodiesterase 1)
- KDM4A (lysine demethylase 4A)
- H2BC10 (H2B clustered histone 10)
- CCL25 (C-C motif chemokine ligand 25)
- ARHGAP33 (Rho GTPase activating protein 33)
- ARHGAP28 (Rho GTPase activating protein 28)
- RELB (RELB proto-oncogene, NF-kB subunit)
- TAF1A (TATA-box binding protein associated factor, RNA polymerase I subunit A)
- ADIPOR1 (adiponectin receptor 1)
- GABRB3 (gamma-aminobutyric acid type A receptor subunit beta3)
- APOO (apolipoprotein O)
- NUBP2 (NUBP iron-sulfur cluster assembly factor 2, cytosolic)
- PPP2R5D (protein phosphatase 2 regulatory subunit B'delta)
- HIGD1B (HIG1 hypoxia inducible domain family member 1B)
- CEP76 (centrosomal protein 76)
- ARHGAP35 (Rho GTPase activating protein 35)
- DDX4 (DEAD-box helicase 4)
- PDGFRA (platelet derived growth factor receptor alpha)
- CDKN1C (cyclin dependent kinase inhibitor 1C)
- MACROH2A1 (macroH2A.1 histone)
- APOE (apolipoprotein E)
- HTR5A (5-hydroxytryptamine receptor 5A)
- ADCY2 (adenylate cyclase 2)
- CPD (carboxypeptidase D)
- RHOV (ras homolog family member V)
- CAPRIN1 (cell cycle associated protein 1)
- GABRA3 (gamma-aminobutyric acid type A receptor subunit alpha3)
- ABCA4 (ATP binding cassette subfamily A member 4)
- MPIG6B (megakaryocyte and platelet inhibitory receptor G6b)
- COQ8B (coenzyme Q8B)
- ANKRA2 (ankyrin repeat family A member 2)
- CETN1 (centrin 1)
- BATF (basic leucine zipper ATF-like transcription factor)
- NAXD (NAD(P)HX dehydratase)
- GJB3 (gap junction protein beta 3)
- LAP3 (leucine aminopeptidase 3)
- RFC2 (replication factor C subunit 2)
- DMWD (DM1 locus, WD repeat containing)
- SIRT3 (sirtuin 3)
- PAN2 (poly(A) specific ribonuclease subunit PAN2)
- DICER1 (dicer 1, ribonuclease III)
- CALM3 (calmodulin 3)
- ATP11A (ATPase phospholipid transporting 11A)
- EED (embryonic ectoderm development)
- EZH2 (enhancer of zeste 2 polycomb repressive complex 2 subunit)
- ANKRD10 (ankyrin repeat domain 10)
- ARHGEF3 (Rho guanine nucleotide exchange factor 3)
- RAD50 (RAD50 double strand break repair protein)
- VWA7 (von Willebrand factor A domain containing 7)
- CSF3R (colony stimulating factor 3 receptor)
- NUSAP1 (nucleolar and spindle associated protein 1)
- MRM2 (mitochondrial rRNA methyltransferase 2)
- PTPRC (protein tyrosine phosphatase receptor type C)
- HSP90B1 (heat shock protein 90 beta family member 1)
- XK (X-linked Kx blood group antigen, Kell and VPS13A binding protein)
- LMO4 (LIM domain only 4)
- ANXA4 (annexin A4)
- HIGD2A (HIG1 hypoxia inducible domain family member 2A)
- GYG2 (glycogenin 2)
- MPC2 (mitochondrial pyruvate carrier 2)
- OR10H2 (olfactory receptor family 10 subfamily H member 2)
- ZC3H7B (zinc finger CCCH-type containing 7B)
- ERG (ETS transcription factor ERG)
- UBE2C (ubiquitin conjugating enzyme E2 C)
- CFH (complement factor H)
- ZNF329 (zinc finger protein 329)
- GNAZ (G protein subunit alpha z)
- NREP (neuronal regeneration related protein)
- MIA2 (MIA SH3 domain ER export factor 2)
- CACNA1G (calcium voltage-gated channel subunit alpha1 G)
- FNBP1 (formin binding protein 1)
- SLC25A13 (solute carrier family 25 member 13)
- CNTN1 (contactin 1)
- KCNMA1 (potassium calcium-activated channel subfamily M alpha 1)
- HNRNPAB (heterogeneous nuclear ribonucleoprotein A/B)
- GRN (granulin precursor)
- BAG3 (BAG cochaperone 3)
- CDC14B (cell division cycle 14B)
- MAU2 (MAU2 sister chromatid cohesion factor)
- CIAO3 (cytosolic iron-sulfur assembly component 3)
- SPIDR (scaffold protein involved in DNA repair)
- FOXC2 (forkhead box C2)
- SLC5A6 (solute carrier family 5 member 6)
- HLF (HLF transcription factor, PAR bZIP family member)
- KIRREL1 (kirre like nephrin family adhesion molecule 1)
- KLHL21 (kelch like family member 21)
- PTN (pleiotrophin)
- CLU (clusterin)
- BAP1 (BRCA1 associated deubiquitinase 1)
- ENSA (endosulfine alpha)
- AKAP8L (A-kinase anchoring protein 8 like)
- BCLAF1 (BCL2 associated transcription factor 1)
- CD44 (CD44 molecule (IN blood group))
- RITA1 (RBPJ interacting and tubulin associated 1)
- TAPBPL (TAP binding protein like)
- ASRGL1 (asparaginase and isoaspartyl peptidase 1)
- TLCD3A (TLC domain containing 3A)
- AKR1B1 (aldo-keto reductase family 1 member B)
- CCR9 (C-C motif chemokine receptor 9)
- STIMATE (STIM activating enhancer)
- IGHM (immunoglobulin heavy constant mu)
- ITGB1 (integrin subunit beta 1)
- OGFRL1 (opioid growth factor receptor like 1)
- JPT2 (Jupiter microtubule associated homolog 2)
- NABP1 (nucleic acid binding protein 1)
- PLCE1 (phospholipase C epsilon 1)
- ATP6V0A2 (ATPase H+ transporting V0 subunit a2)
- CYP2E1 (cytochrome P450 family 2 subfamily E member 1)
- GPR107 (G protein-coupled receptor 107)
- NKAPD1 (NKAP domain containing 1)
- ARL6IP1 (ARL6 interacting reticulophagy regulator 1)
- TKFC (triokinase and FMN cyclase)
- NR0B2 (nuclear receptor subfamily 0 group B member 2)
- RER1 (retention in endoplasmic reticulum sorting receptor 1)
- HERC6 (HECT and RLD domain containing E3 ubiquitin protein ligase family member 6)
- PTK2B (protein tyrosine kinase 2 beta)
- IFT122 (intraflagellar transport 122)
- REG1CP (regenerating family member 1 gamma, pseudogene)
- CYLD (CYLD lysine 63 deubiquitinase)
- CEACAM1 (CEA cell adhesion molecule 1)
- FSCN1 (fascin actin-bundling protein 1)
- BSPRY (B-box and SPRY domain containing)
- C11orf71 (chromosome 11 open reading frame 71)

Down-regulated or lower (106):
- MAPKAPK2 (MAPK activated protein kinase 2)
- ARTN (artemin)
- PSME2 (proteasome activator subunit 2)
- COPB2 (coat protein complex I subunit beta 2)
- ABCF3 (ATP binding cassette subfamily F member 3)
- MFNG (MFNG O-fucosylpeptide 3-beta-N-acetylglucosaminyltransferase)
- ACOX1 (acyl-CoA oxidase 1)
- HESX1 (HESX homeobox 1)
- ZNF79 (zinc finger protein 79)
- COMT (catechol-O-methyltransferase)
- SGF29 (SAGA complex associated factor 29)
- NIBAN1 (niban apoptosis regulator 1)
- AP3S2 (adaptor related protein complex 3 subunit sigma 2)
- ATP9A (ATPase phospholipid transporting 9A)
- PPP1R16B (protein phosphatase 1 regulatory subunit 16B)
- PIK3R4 (phosphoinositide-3-kinase regulatory subunit 4)
- CAPNS1 (calpain small subunit 1)
- CASKIN2 (CASK interacting protein 2)
- CLUL1 (clusterin like 1)
- ALCAM (activated leukocyte cell adhesion molecule)
- CASP3 (caspase 3)
- ARID5B (AT-rich interaction domain 5B)
- KRT16 (keratin 16)
- FZD7 (frizzled class receptor 7)
- ASAP3 (ArfGAP with SH3 domain, ankyrin repeat and PH domain 3)
- COPZ1 (coat protein complex I subunit zeta 1)
- LSR (lipolysis stimulated lipoprotein receptor)
- CHRNG (cholinergic receptor nicotinic gamma subunit)
- ZSCAN18 (zinc finger and SCAN domain containing 18)
- RHPN1-AS1 (RHPN1 antisense RNA 1)
- FBP2 (fructose-bisphosphatase 2)
- JMJD6 (jumonji domain containing 6, arginine demethylase and lysine hydroxylase)
- PTK2 (protein tyrosine kinase 2)
- ANXA2P3 (annexin A2 pseudogene 3)
- ATP6V0A2 (ATPase H+ transporting V0 subunit a2)
- ISL1 (ISL LIM homeobox 1)
- METTL4 (methyltransferase 4, N6-adenosine)
- ERG (ETS transcription factor ERG)
- ZNF783 (zinc finger protein 783)
- BLNK (B cell linker)
- OXA1L (OXA1L mitochondrial inner membrane insertase)
- ABHD5 (abhydrolase domain containing 5, lysophosphatidic acid acyltransferase)
- ATRN (attractin)
- ARHGEF17 (Rho guanine nucleotide exchange factor 17)
- ZNHIT3 (zinc finger HIT-type containing 3)
- CHL1 (cell adhesion molecule L1 like)
- ATXN7L1 (ataxin 7 like 1)
- PSMG1 (proteasome assembly chaperone 1)
- ERG28 (ergosterol biosynthesis 28 homolog)
- AFM (afamin)
- SCARB1 (scavenger receptor class B member 1)
- CAPRIN1 (cell cycle associated protein 1)
- CALD1 (caldesmon 1)
- FADS1 (fatty acid desaturase 1)
- LINC01565 (long independently transcribed non-coding RNA 1565)
- ABCC8 (ATP binding cassette subfamily C member 8)
- DPT (dermatopontin)
- TMEM267 (transmembrane protein 267)
- BLOC1S1 (biogenesis of lysosomal organelles complex 1 subunit 1)
- RPAP1 (RNA polymerase II associated protein 1)
- KCND3 (potassium voltage-gated channel subfamily D member 3)
- ZNF787 (zinc finger protein 787)
- ARHGAP25 (Rho GTPase activating protein 25)
- ASS1 (argininosuccinate synthase 1)
- ZSCAN2 (zinc finger and SCAN domain containing 2)
- DAXX (death domain associated protein)
- PRLH (prolactin releasing hormone)
- GRIN1 (glutamate ionotropic receptor NMDA type subunit 1)
- CSNK2A1 (casein kinase 2 alpha 1)
- GUF1 (GTP binding elongation factor GUF1)
- AKAP7 (A-kinase anchoring protein 7)
- COX7A2 (cytochrome c oxidase subunit 7A2)
- ZNHIT6 (zinc finger HIT-type containing 6)
- AOAH (acyloxyacyl hydrolase)
- DLGAP1 (DLG associated protein 1)
- KDSR (3-ketodihydrosphingosine reductase)
- EFCAB14 (EF-hand calcium binding domain 14)
- FMO2 (flavin containing dimethylaniline monoxygenase 2)
- DDX27 (DEAD-box helicase 27)
- ADAM17 (ADAM metallopeptidase domain 17)
- LPAR2 (lysophosphatidic acid receptor 2)
- RXYLT1 (ribitol xylosyltransferase 1)
- CALM1 (calmodulin 1)
- PCM1 (pericentriolar material 1)
- API5 (apoptosis inhibitor 5)
- SLITRK2 (SLIT and NTRK like family member 2)
- SMARCA4 (SWI/SNF related BAF chromatin remodeling complex subunit ATPase 4)
- NOC2L (NOC2 like nucleolar associated transcriptional repressor)
- STAT5B (signal transducer and activator of transcription 5B)
- BEND5 (BEN domain containing 5)
- GPAA1 (glycosylphosphatidylinositol anchor attachment 1)
- ASF1B (anti-silencing function 1B histone chaperone)
- PROM1 (prominin 1)
- CHKA (choline kinase alpha)
- CD7 (CD7 molecule)
- ZNHIT2 (zinc finger HIT-type containing 2)
- DRD1 (dopamine receptor D1)
- CNTNAP1 (contactin associated protein 1)
- EGFR (epidermal growth factor receptor)
- POP4 (POP4 ribonuclease P/MRP subunit)
- EHD3 (EH domain containing 3)
- ASB1 (ankyrin repeat and SOCS box containing 1)
- BHLHE40 (basic helix-loop-helix family member e40)
- EYA2 (EYA transcriptional coactivator and phosphatase 2)
- ELAVL1 (ELAV like RNA binding protein 1)
- IL1R1 (interleukin 1 receptor type 1)
